Organism: Homo sapiens
Source: Harmonizome dataset Carcinogenome Chemical Perturbation Carcinogenicity Signatures
Set type: small molecule perturbation
Association: gene-small molecule perturbation associations by differential expression of gene following small molecule perturbation
Measurement: gene expression by L1000 assay

Increased expression (29):
UBQLN2, TIAM1, TAC4, SOCS2, HERC6, ABCC5, RAB11FIP1, HLA-DMA, NR1H2, BACE2, CEP57, GNAI1, MAMLD1, CEMIP2, GNAI2, DHDDS, IGHMBP2, CIAO3, GPATCH8, PPCS, NOTCH1, HEBP1, PEX11A, ABHD6, RPL39L,
SRC, PLSCR1, FANCF, CA14

Decreased expression (21):
TLR4, PCNA, CCNB2, NIT1, EPB41L2, LOC124907782, KDM3A, CASP7, PPP2R3C, PTPRK, YME1L1, MAP4K4, HMG20B, RNF167, ITGB1BP1, EGF, WASHC4, LDHD, IARS2, RALA, DNMT1

Gene list: CRCGN009_HEPG2_24H:G12
9-ethyl-9h-carbazol-3-amine hydrochloride 1.25 um perturbation at 24 h in HEPG2 (Carcinogenome)
